Organism: Homo sapiens
Source: Harmonizome dataset NIBR DRUG-seq U2OS MoA Box Gene Expression Profiles
Set type: drug perturbation
Association: gene-drug perturbation associations by differential expression of gene following drug perturbation
Measurement: gene expression by RNA-seq

Increased expression (11):
- RHOG (ras homolog family member G)
- RPL31 (ribosomal protein L31)
- TAGLN (transgelin)
- RPS15 (ribosomal protein S15)
- GBP5 (guanylate binding protein 5)
- PHPT1 (phosphohistidine phosphatase 1)
- GAPDH (glyceraldehyde-3-phosphate dehydrogenase)
- PLCB3 (phospholipase C beta 3)
- TUBB (tubulin beta class I)
- FAU (FAU ubiquitin like and ribosomal protein S30 fusion)
- RPS27 (ribosomal protein S27)

Decreased expression (2):
DHRS2, COL6A1

Gene list: AA-90-AU53_0.1uM
Dose=0.1uM, Sumatriptan, 5-HT1B Agonists;5-HT1D Agonists targeting HTR1B, HTR1D, HTR1F (Novartis, 5358)
Link: https://pubchem.ncbi.nlm.nih.gov/compound/5358
